Organism: Homo sapiens
Source: BioGRID ORCS
Library: Human CRISPR Library v.1.1 (CRISPRn, knockout, Cas9)
Format: Pool, negative selection
Genes scored: 17995
Analysis: BAGEL
Hit criterion: Score.1 (Bayes Factor) > 0.0
Study: Behan FM (2019), PMID 30971826

Hits (1492):
LSM2, PRELID1, BANF1, EIF4A3, NRDE2, EIF4A1, XRCC6, USP39, UBL5, POLR1F, TTC27, TOP2A, TBC1D3F, SUMO2, SNRPG, SNRPE, SNRPD3, SNRPA1, SF3B5, SF3B6, SBDS, SARS1, RPS7, RPS4X, RPS3,
RPS29, RPS28, RPS23, RPS21, RPS20, RPS19, RPS14, RPS12, RPL8, RPL6, RPL5, RPL37A, RPL36A, RPL34, RPL32, RPL31, RPL3, RPL26, RPL24, RPL23, RPL21, RPL18A, RPL17, RPL15, RPL13,
RGPD6, RBM14, RAN, PSMG4, PSMA3, PRPF38A, PRPF19, PPWD1, POLR2K, POLR2B, POLR2A, PCNA, ORC6, NPIPA5, SNU13, MED11, MAD2L1, LRP8, LCE1E, KIF23, HSPE1, HSPD1, HSPA9, HSPA8, HNRNPL,
H2BC7, GTPBP4, GPN2, FAM86B1, ERCC3, EIF3D, EIF1AX, EEF1A1, DTL, DNM2, DHFR, DDX56, DARS1, CSE1L, CDK1, CDC27, BCL2L2-PABPN1, ATP6V0C, ATP2A2, ACTL6A, ERH, LONP1, RBX1, EIF3B, SF3B3,
SMU1, PRAMEF5, PSMA6, AURKB, LRR1, YRDC, SRP54, EXOSC4, RACK1, UBA52, RPL11, UBE2I, SRSF7, PRELID3B, ESPL1, MFAP1, IARS1, WDR43, RANGAP1, TUBGCP4, MAT2A, RPA3, PAFAH1B1, PLK1, PHB1,
DBR1, RBMX, TRMT112, SPC24, CPSF3, ATP6V0D1, RPF2, PRPF31, PPP4C, NAA50, WDR77, SF3A3, MARS1, AQR, NCAPD2, COPB2, TUBB, RPL27A, PSMD12, PHB2, FAU, SYVN1, SRSF3, ARL2, RBM25,
CDC16, MCL1, SNRPF, PPIL2, MYC, LSM5, PSMB3, SNRNP200, RBM17, EIF6, GINS1, RPS5, HNRNPU, EXOSC9, THOC2, LAS1L, LYRM4, DDX49, NEDD8, ATP6V1A, PSMA1, HMGCS1, EIF3F, CTDP1, POLR3B,
RTF2, PSMA5, GMPS, ACTR2, RAD51, RRM1, SF1, MED20, CDK9, RPS11, GTF2B, PHF5A, MED6, NAMPT, MCM7, RPL36, NDC1, POLD1, PRPF38B, H2BC3, PUF60, POLR2C, KIF11, BIRC5, TAF6,
DHDDS, OGT, DAD1, NOP16, CDC5L, EAPP, MAD2L2, HNRNPK, PLK4, RPP21, DIMT1, SNRPB, PCID2, GAPDH, SRSF2, CDT1, CDC7, SLU7, RPL19, DMAP1, SEH1L, YARS1, RPL7, TRNT1, RCC1,
NCAPG, YBX1, GTF2A2, WDR33, EXOSC7, PSMC1, NIFK, RPS15A, ALDOA, COPS2, FPGS, XAB2, CDC37, RPS8, PAM16, ABCE1, ALG1L1P, SEM1, TUBA1B, LUC7L3, RPL30, ADSL, GTF2E2, DDX20, CKAP5,
IGBP1, SAE1, SMAD7, ENY2, CLP1, PSMD2, SRP19, DKC1, EIF3CL, RUVBL2, ABCB7, COPS5, TIMM9, RPLP2, RPP25L, ACTR10, RRN3, CCNC, PTPN11, CCND2, RPL7L1, COPB1, NIP7, EXOSC2, PSMB6,
CDK6, PSMD11, SKP1, UTP20, PHAX, NARS1, TPT1, RPL10A, RACGAP1, INCENP, DDX21, NOP58, OGDH, NOP56, GTF2E1, LTO1, SRSF1, MED24, PSMD6, CNOT3, HEATR1, RBBP4, NOL6, PDCD7, RPL23A,
PAK1IP1, HNRNPH1, UBA5, PSMB5, RPSA, PSMB4, POLR2G, EFTUD2, TINF2, POLR2F, SUPT16H, ANAPC10, DUT, TSR2, HDAC3, TRIAP1, ELL, RFC5, TONSL, VIRMA, MAK16, SNRPD1, SMC4, RPL12, RASA4,
SMARCB1, NRF1, H2AC14, POLR2D, BUB3, PCBP2, CHEK1, UTP11, USP17L5, RPA2, MED27, RCL1, WDHD1, SDHC, ILF3, SPDL1, COPS6, BCAS2, THOC3, XCL1, EIF4E, WDR18, SNAPC3, RPS16, RSL24D1,
NUCLEOLIN, QARS1, LSM4, TRAPPC1, SOD2, NCBP2, PSMC4, H3C13, DYNC1I2, ALG2, SNAP23, RIOK2, RPA1, LSM7, SS18L2, SPC25, PA2G4, SF3B1, MED31, DDX54, SUPT5H, COPZ1, BYSL, RPLP1, CENPM,
GGTLC2, MED4, UTP6, TCF3, POLR3H, EIF3A, IRF4, HAUS3, MCM2, DHX36, NAT10, EXOSC6, CIAO3, EIF3M, XRN2, RSL1D1, EEF2, ANKLE2, SCAP, RRS1, KRR1, ZNHIT2, ATP5F1A, WEE1, WDR75,
RPLP0, MTHFD1, BRD2, POLR2L, AKIRIN2, EIF4G1, RFC4, EXOSC3, CWC22, CMPK1, ELOB, TTF2, RPL35, UTP25, NSL1, RGPD2, ASPM, SNRNP25, SNRPB2, CENPK, FARSB, PPP1R8, DDB1, SRSF11, BUD23,
CIAO2B, MDN1, SFPQ, UBTF, PSMA7, SCLY, EIF2B2, LARS1, GNL3, RPL22, RPAP1, 729574, AAMP, RPL4, TRA2B, KRAS, PSMC6, EXOSC8, PRIM1, RPS18, WDR3, CCNK, POLR3A, EIF2B4, PRPF40A,
VCP, DDX47, CSNK1A1, CDIN1, NUDT21, MED30, RTCB, RPL18, HAUS7, UTP4, MARCHF5, TICRR, RPS27A, MCM5, RPS24, PSMG3, TUT1, RABGGTB, ARF4, SMNDC1, UBE2N, PRMT1, RPS15, NUP93, SPOUT1,
UFL1, SNRPD2, DHX15, PRMT5, WDR82, RPL14, NAA20, CTBP1, MED28, CDC123, ATP6V1B2, UTP15, UROD, PSMA2, PPP1CB, EIF3I, ADSS2, VPS28, CCNH, FCF1, RNMT, KCMF1, MOB4, TXNL4A, DR1,
NUDT4, HSP90B1, PSMC2, MPHOSPH10, U2SURP, CDC20, NOL9, GRPEL1, ARMC7, NELFCD, DONSON, HUWE1, PPP1R12A, IPO11, UBA2, PES1, GUK1, PMPCB, AP2S1, CRNKL1, ATP6V1C1, NHP2, NUP155, POP1, CDC45,
UPF1, MT1E, LCE1A, SLC25A3, PRDM1, GMPPB, IK, SDE2, IMP3, FARSA, RHEB, TCP1, MANF, BTAF1, CHAF1A, PRC1, MYBBP1A, DDOST, SOD1, CCT3, CCT8, DDX18, ERCC2, WDR55, NAPA,
SSRP1, ACIN1, SF3A1, DHX37, DTYMK, DDX10, CCT6A, CARS1, CFAP298, WTAP, HK2, KIN, SLC25A38, YJU2, FDX2, MED23, POU2AF1, NAPG, NOM1, ZCCHC9, NOP9, EPRS1, PRKAR1A, ATF4, VDAC1,
SMARCA5, KRTAP4-11, RPS9, POP5, KDSR, UXT, NSA2, CDC42, RPS13, PWP2, SKIC8, ATP6V1E1, KAT8, SMG6, PSMC3, TAF10, MEPCE, MCM6, ELOF1, KANSL2, SRSF6, SRBD1, DNAJC9, CFL1, AARS1,
TOP1, SDAD1, BUD31, MTREX, SUPV3L1, H2AB1, EIF5A, UBB, XRCC5, MCM3AP, RRAGA, POLE2, H2BC4, ATP6V1D, CCNA2, PSTK, INTS11, POLR3K, EIF3J, TTC1, POLR2H, CAB39, PDRG1, GNB1L, CHAF1B,
EIF2B5, H2BC9, RNPC3, INTS9, RFK, POLR1B, ATP5PB, KRTAP5-10, SEC13, CTNNBL1, DDX27, PISD, EFL1, COPA, F8A3, TRAPPC3, UMPS, PSMD3, SMC5, KPNB1, PRPF4, GRB2, EIF2S3, PREB, TUBGCP3,
RRM2, CRCP, RIOK1, TFRC, PABPN1, SMC2, KARS1, SNRNP40, HNRNPC, PSMB2, UPF2, PIM2, H2AC17, FECH, ACTR3C, NGDN, TUBG1, SPCS3, PPIL4, YKT6, SSU72, SNAPC5, SACM1L, RRP9, ABT1,
CENPN, MAX, PFN1, EIF3G, HSCB, PSMD1, TOMM22, CTCF, EIF2B3, ING3, NUP43, GEMIN8, NUP85, GPN1, YPEL5, BAMBI, EIF1, CBFB, CINP, BMI1, TAF2, AP2M1, TNPO3, POP7, PWP1,
NUP133, TOPBP1, VPS25, STX18, RARS1, CPSF2, TXNL4B, NVL, PNO1, UBR4, COX20, DNMT1, CPOX, TANGO6, PSMD14, RPL35A, GGPS1, PCYT1A, MED18, RNF20, H3-4, RPS19BP1, BRIX1, GPX4, TSLIG1,
TRPM7, COG3, PGAM4, NOL10, NOC2L, LSM3, GFPT1, RPL13A, PDPK1, COPG1, LCE1F, RIC1, TRAPPC2, FOXK1, RPP38, CHORDC1, RFC2, UFD1, PTTG1, LRPAP1, PTPA, NPLOC4, RHOQ, TARS1, ATP6V1G1,
RPL27, IDI1, FAM50A, HMGCR, CENPA, GRWD1, POLD3, ESS2, WDR36, RPS2, DPY30, CTPS1, RNF113A, DDX41, NKAP, H3C14, RPS6, PNPT1, HJURP, CIAO1, BMS1, TPX2, INTS7, TIMM10, CCT7,
H2BC11, MMS22L, TERF1, ARHGAP11A, PPIL1, EIF3K, EIF3L, GINS4, HAUS1, DDX39A, SNAPC2, PGD, SSX4, EXOC3, RPL37, GARS1, SEC61G, SMC6, GNL2, PTPN23, TAF1, TARDBP, ALYREF, PPP1R11, LSM11,
RMP64, TOP3A, BCLAF1, RABL2A, NUDC, CEBPZ, USPL1, POLR1C, NUP160, CEP192, SNRNP35, H2BC13, DHFR2, KRTAP5-6, H2BC6, PPP1R10, TMEM183A, MIS18BP1, MCM4, COPS8, SEPHS2, NCAPH, IPPK, HTATSF1, PPAN,
SNAPC1, MRPL45, EFR3A, CMC2, TTC4, POLD2, H4C11, DDX55, SHQ1, HUS1, AFG2B, U2AF2, TFDP1, ANAPC1, POLR3F, RWDD4, CHCHD4, VDAC2, EIF3E, HINFP, HNRNPD, RBBP6, TRAPPC8, LSG1, NUP214,
ACTR6, NMD3, RRP1, PSMB7, DHX8, GABPA, CENPW, INTS2, CDC73, SETD1A, NUBP1, ZPR1, PDCD11, POLA2, ELP4, POLR2I, ALG1, TUBA1C, SIN3A, ATL2, SCFD1, IL9R, LETM1, FBXO5, YAE1,
INTS8, CDK5RAP3, TTI1, TAF13, MED12, CDK11A, GINS2, BNIP1, GOLGA6B, LAMTOR2, NUS1, NUTF2, PRPF6, CCT5, NSF, SEC63, HCFC1, SRPRA, MIOS, RBMXL1, NCBP1, GTF2H3, UBA1, ATP5F1B, GTF2A1,
AK4, ATP6AP2, H2BC15, SBNO1, NLE1, UROS, SYMPK, RNGTT, TUBGCP2, POLR1H, GTF2F2, SAP18, CFAP20, ARIH1, COX17, CLNS1A, MRPL34, TRRAP, RAD1, UPK3BL1, NUP88, URI1, UFC1, TEX10, HEATR3,
PRAMEF6, OAZ1, RAD51C, MTBP, ATP5MG, DNAJA3, GPKOW, HSF1, WDR70, U2AF1, TFIP11, CCDC59, TXN, MRGBP, KANSL3, RPS25, NAA25, MED21, ZNF217, ARID2, VPS54, SYF2, STX4, NOL7, NUP98,
TRIM49D1, THOC1, GTF2H2C, RPF1, RPL28, ABCF1, IMP4, PKM, RAE1, PRPF8, SDHB, ELF2, NAA15, DHX16, TMEM258, ECT2, EP300, COPE, CSNK2B, TOMM40, SUPT6H, THOC5, RPN1, DDX46, GOLGA6A,
MCRS1, AK6, WDR5, EWSR1, GEMIN5, VPS16, STXBP3, DNTTIP2, ANAPC4, ETF1, ATP6V0B, HAUS5, WDR7, INTS4, NUF2, EIF2S1, PIK3CA, TIMELESS, DGCR8, POLR3C, ELOC, POT1, H2BC18, RAMAC, ISY1,
VHL, PSMA4, CDC6, SAMM50, DYNLRB1, CYCS, LAMTOR4, METTL3, GEMIN4, BRF2, LIMS4, IGF1R, STIL, GBF1, WDR12, CDAN1, HAUS6, PGGT1B, CTDNEP1, ZBTB11, PPP2R3C, GCLC, GTF3C2, OTOP1, UTP18,
SLC9B1, TMEM121, ATP6AP1, FKBP1A, TAF6L, MED29, NCAPG2, USP7, MIB1, SNW1, ZNG1A, NAA38, RFT1, URB1, SNRNP70, ELP3, MASTL, PELP1, SMG1, ZNF207, CLASRP, SMS, POLR1A, ACO2, QTRT1,
RAB14, PDCD10, EIF2B1, ZCRB1, NBAS, RPAP3, TSG101, PCBP1, VPS35, KRT86, OSGEP, WDR25, THOC7, PFDN2, NAA10, HARS1, SAP30BP, ATP5F1D, UFM1, VMP1, BCCIP, UQCRQ, CDK7, TBCB, GPN3,
DDX52, TCOF1, COXFA4, EXOC2, NOL12, POP4, BRF1, SUPT4H1, DROSHA, MTPAP, TUBGCP6, LTV1, SRSF10, PMF1-BGLAP, NELFB, VPS53, HYPK, DEXI, TOMM20, NEDD1, SLC2A1, GEMIN6, DYNC1H1, H2AZ1, MT1HL1,
SNRNP27, ALG14, CTAG1B, MIX23, SEPSECS, RABGGTA, MVK, IFITM3, TRAPPC11, AFG3L2, DENR, DDX1, MRPS28, STK11, TMA7, MED7, POU5F1, TTI2, MCM3, RPL38, POLR2M, CUL3, MRPL43, OPA1, ADAR,
CAND1, RPS10, SERBP1, TMA16, HSP90AA1, PSMD4, PRR13, HSPA5, CLSPN, NXF2, RAD9A, EIF3C, EPC1, SF3A2, NOL8, TIPIN, TP53RK, CDC50A, TPI1, FGFR3, POLR2E, ZBTB35, SMG7, H2AC12, TAF12,
POTEM, EXOSC5, DSN1, EEF1B2, SASS6, MED19, WDR24, ORC1, ARPC4, ALG9, CDC40, USP5, EIF5AL1, PELO, PKMYT1, VPS18, ECD, RAB1A, PLRG1, TCF12, ZNF417, THG1L, CLTC, YWHAZ, RAD17,
ZBTB38, ATP2C1, CHERP, XRCC3, SRCAP, RBBP5, SCGB1C1, RUNX2, NMT1, ZNF705D, MT1H, AGAP7P, NPM1, ATP1A1, NOP14, BTBD7, MBNL1, PFAS, DNAJB6, THAP1, MED17, CNOT7, KNL1, WARS1, EGR2,
H2AC6, CRIPTO, VTI1B, SUPT7L, TIMM13, NCAPH2, RBM39, CITED2, PDS5A, ELAC2, EMC7, NASP, DPH3, KDM8, UQCRC1, PSMD13, HMGA1, HAUS4, MRPL17, VDAC3, ZNF492, MRPS35, STN1, DDX59, CHD4,
MARS2, TUBGCP5, CDC23, PLGLB1, ALG11, TAF1B, NOPCHAP1, GPS1, G3BP2, ATP5PO, PPP1R14B, POM121C, UBE2V1, METTL14, MRPS10, VARS1, SLC33A1, ZMAT5, MPHOSPH6, ADAM21, THAP5, SLC25A22, MRPS2, LAMTOR3, MAP1LC3B,
URB2, NOL11, LAMTOR5, PRDX6, SUGT1, SINHCAF, DAP3, MMS19, SMARCE1, ADIPOR2, TEN1, FAM204A, KRTAP9-4, GEMIN7, PAXBP1, FSAF1, KRTAP10-4, NDUFB3, AKTIP, RBBP8, ANAPC2, AFG2A, CHMP2A, TEDC1, RAB6A,
IKZF1, TIPARP, TAF1C, GPHRA, NAA30, GTF3C3, POLE, H2BC8, TIMM44, ELP5, ACAP2, OIP5, RPP14, MTOR, FIP1L1, RHCE, EEF1G, SUDS3, CCT4, BTF3, YARS2, AK2, RNASEK, VCX, IRF2,
DDX11, NDOR1, TSR1, CACYBP, RBSN, SCYL3, SLC3A2, EIF2S2, FBXO42, MT1B, TUFM, GNPNAT1, EXOSC10, AHCY, SLC25A5, INTS3, NPAT, UBE2D3, DPM3, POMP, H2AJ, RFC3, KRTAP4-2, SRP9, PNMA6A,
ERVW-1, AP1S2, CFLAR, PIGC, PUM3, LIN9, TAF8, UQCRFS1, OSBP, LYSET, AATF, KDM5C, SPDYE1, COMMD3, EIF5, AHCTF1, PPP1R15B, EFNA3, SLC39A7, SSX2, DDX19A, CPSF1, FTSJ3, DNAJC17, FXN,
CAD, POLR3E, DHX30, MFN2, LSM14A, MED1, SNAPC4, EMC3, TBL3, CXCL2, MED26, KRTCAP2, CENPQ, KRTAP9-2, ALDH9A1, EXOC1, PRPF39, GPI, SMC1A, GFER, AIRIM, NT5C3A, AMD1, FURIN, AHR,
METTL16, MLST8, ELP1, TADA2B, GTF3A, RUNX1, FRG1, RHBDF1, NAA16, EIF4H, TAF7, METTL17, HMHB1, RPN2, WARS2, LAMTOR1, XRCC2, TRAPPC5, SRFBP1, DCTN3, HEPN1, SRP68, MRPL35, ARPC1A, ZBTB2,
KHDC4, MBTPS2, GTF2H1, MEF2C, PIGY, ARGLU1, NISCH, NUP107, NOP53, ATIC, SLC35B1, DEFB103B, DDX3X, UGT2A3, GTF2H2, ORC3, ZNHIT1, FNTA, MBTPS1, ZNF141, MRPS31, ZFC3H1, CD3D, DCTN5, MRPS33,
COX7C, H2AC7, TAF5, ISG20L2, YIPF5, PIGH, WNK1, RBMX2, GMNN, ISY1-RAB43, GOLGA8M, MRTO4, SLC38A2, GGTLC1, SMARCD1, CIT, CAPZB, OTUD6B, LSM6, GLRX5, KEAP1, MRPL36, ZNF830, AHSA1, DHODH,
ZNF320, ATG9A, LYRM7, SSX3, NUP62, ZNF281, NUBP2, RBM22, PRDX3, MRPS21, CDCA8, DLST, LDHA, MVD, CTU2, NUP205, ATP6V1H, ATP8B2, ANAPC5, FBXW11, ENAH, DEFB103A, CEP55, FLVCR1, NOB1,
KIF14, FBL, IL6ST, RAB18, GLRX3, USP36, HMGB3, ARHGEF11, ARHGAP30, DDA1, MED16, CDK12, NCAPD3, BUB1B, THBS3, COASY, SF3B4

Screen: Cell-essential genes in OPM-2
Genes with a Scaled Bayesian Factor (BF) greater than 0 were identified as fitness genes (hits) for this cell line in this CRISPR screen. The modified BAGEL analysis computed gene-level BFs by the sgRNAs by averaging them instead of summing them. A 5% FDR threshold was used.
Cells: OPM-2 (Lymphoma or Leukaemia Cell Line)
Setup: Timecourse, 14 Days
Phenotype: cell proliferation
